Picotamide
Homo sapiens, Enrichr library LINCS L1000 Chem Pert Consensus Sigs

Set type: genes differentially expressed after treatment with a drug or compound
Resource: https://maayanlab.cloud/sigcom-lincs/#/Download

Up-regulated or higher (245):
SLC20A1, MYOF, MAF, AQP3, QPCT, PIK3C2B, ENPEP, ITM2C, RUFY3, STMN1, TYMS, MMP2, COL6A1, COL5A2, PIR, RRM2, VAMP1, MBP, TMEM230, MCUB, HELLS, CLNS1A, FGG, FAR2, NR2F2,
ARG2, SPRR3, PLK2, SLC6A15, REST, MFAP4, IPO13, GJA4, NOP2, TGFBI, MYH10, TMEM243, NTS, IFI16, AMPH, MYO1E, TTC1, PFDN4, OSBPL1A, LYZ, RAB32, MTUS1, ABHD17B, LPAR6, TEX10,
CCDC86, CANT1, METRN, NME4, MCM6, HIRA, SNRPE, TCN1, GTPBP8, CFAP20, GUCY1A1, GNAS, PCLAF, TPPP3, FGB, SCGB1A1, HOPX, SPON2, LXN, MECOM, TUBB, RETREG1, SRP72, UBB, SNTB2,
PRODH, CXCL14, SNRPD1, SFRP4, TAX1BP3, ARMCX6, SLC16A1, SLC16A4, GALNT2, CDC45, SPRY1, PSMD11, UCHL1, UBA6, ALPK3, CDH5, ALDH1A1, PDGFRL, TACC2, LUM, TCF4, CCND2, PCSK5, GPNMB, TM9SF3,
TXNDC9, FIS1, STEAP1B, CTBP2, PLAAT3, CLPX, ATP5F1E, ARL5A, INPP5F, CCNF, PKIA, MEOX2, HNRNPR, WDTC1, RHOH, MLLT11, PROCR, TMEM204, E2F2, TMEM255A, FSTL1, MSLN, PWP1, SUCLG2, NOP56,
IGF1, LAMC1, FMOD, SMAD1, KPNA2, HOXB2, SMC1A, KIF5B, GRK5, PLS3, CD99, PRKCH, HGSNAT, ARHGDIB, NIP7, NAE1, NCK1, LSM5, C2CD5, EIF1AX, ST3GAL5, IDH3B, HNRNPA1, HPGD, S100A10,
JCHAIN, EGFL6, ASF1A, YWHAB, HERPUD1, STK17A, ADGRG6, EIF5B, CREB1, OPN3, HTRA1, TMEM87A, S100A11, MPZL2, ZWINT, PTEN, DYNC1LI2, OLFML1, GPM6B, ABCG2, DCHS1, POLE2, FGA, CYP4B1, DCPH1,
THBS2, CD200, IL13RA2, MAP2K6, HSPA8, JAM3, CHP1, NID1, ZC3HAV1, GOLM1, CDH1, BGN, NDN, HNRNPA0, DDX3X, FABP5, HLA-DQA1, NES, CYP1A1, DEGS1, FRZB, FGFR1, STIMATE, NELL2, LONP2,
MMP11, OXA1L, CRHBP, ADGRL2, MYLIP, PCMTD2, MCAM, STUB1, MXRA5, FXYD5, MICU2, PCNA, SETBP1, ITM2A, MRPL16, RGS5, ISLR, PON2, RAPGEF5, LMO2, C1QBP, HEATR1, LPCAT1, ESR1, RNF125,
HOXC6, DTX4, BPIFA1, MORF4L1, MGP, FAM111A, AEBP1, ZBTB1, NREP, GPRC5A, LAMB1, ACKR3, ASPN, RAB15, TOP2A, ABCA3, C1QTNF3, RHBDF1, DSTN, SLC35F2

Down-regulated or lower (241):
ACLY, ACTG2, ADAMTS5, ADM, AHCYL1, AIF1, AK4, ALCAM, ALDH2, ALDH5A1, ALDH6A1, ALDOA, ALDOB, ANGPT1, ANPEP, AOX1, APLP2, AQP9, AREG, ARG1, ARHGEF18, ASS1, ATF3, BAG2, BBOX1,
BCL2A1, BEX1, BIK, BSPRY, BST2, BTK, C3AR1, C5AR1, CACNA1A, CAPN1, CCN2, CCNB1IP1, CCNB2, CD163, CD300A, CD36, CDC20, CDKN1A, CDKN2A, CEBPB, CEP57, CES3, CFB, CHGB, CHI3L1,
CHST15, CKM, CLEC5A, CLIC3, CLU, CNN1, CNN3, COCH, COQ8A, CRISP3, CRISPLD2, CRYAB, CSNK1D, CX3CL1, CXCL12, CXCL2, CXCL3, CXCL5, CXCL8, CYBA, CYP51A1, DDIT4, DEPTOR, DHTKD1, DLK1,
DNAJA3, DNAJC12, DNAJC6, DSP, DUSP5, EFHD1, EHF, ERBB4, EREG, ETFB, EVI2A, F3, FCN1, FERMT2, FGR, FLG, FPR1, FTH1, FUT9, G0S2, GAD1, GATM, GBE1, GGA1, GLUD1,
GLUL, GNG11, GOLGA2, GOLT1B, GPER1, GREM1, GRN, GSTM3, HACD1, HBB, HBD, HDAC9, HK2, HLF, HMGCS1, HNMT, HPRT1, HSPA6, HSPB1, IFI30, IFRD1, IGFBP5, IL7R, INSM1, KLF2,
KRT17, KRT5, KYNU, L1CAM, LBH, LCN2, LEFTY1, LPIN1, LRRN3, LST1, LTF, LY75, MAP1LC3B, MAPK1IP1L, MDK, MME, MMP12, MMP19, MMP3, MSMO1, MT1M, MYB, MYBL1, MYLK, NAMPT,
NINJ1, NMU, NT5E, NTRK2, OLFM1, OLFM4, OXTR, P4HA1, PAX5, PDGFC, PDGFRA, PDK4, PDZK1IP1, PENK, PER3, PFKL, PHACTR1, PHGDH, PHLDA1, PI3, PILRB, PKM, PLPP3, PLXNB2, PPP1R3C,
PPP3CA, PROM1, PSAT1, PSG5, PSTPIP2, PTX3, RAB27A, RABGAP1, RASGRP1, RBP4, RCAN1, RHOB, RNASE1, ROBO1, RPS5, RRAGD, RTN3, S100A9, SATB2, SCGB2A2, SCUBE2, SERPINA3, SERPINA5, SERPINB2, SGCE,
SH3GL2, SIPA1L1, SKAP2, SLC11A1, SLC15A2, SLC1A1, SLC39A4, SLC39A8, SLC3A2, SLC4A4, SLC67A1, SLC7A11, SNAP25, SNX11, SOD2, SOX9, SPARCL1, SPP1, SQSTM1, SRC, STAT3, STC1, SURF1, TBL2, TCIRG1,
TCL1A, TFPI, TGFB1, THBS1, TIMM9, TMEM158, TNFRSF11B, TNIP1, TPP1, TREM1, TSC22D3, TTC3, TXNIP, UBE2G2, VDAC1, ZBTB5
